Gene set: Ipsc Neuron C9Orf72 Carriers GSE52202 1
Species: Homo sapiens
Database: Enrichr library RNAseq Automatic GEO Signatures Human
Study: GSE52202
Set type: genes differentially expressed between conditions of a GEO RNA-seq study

Up-regulated or higher (249):
LRRN2 POU3F1 F8A1 SLC32A1 CDK5R1 NRN1 OR1F1 PLPP4 AGBL4 MAGI2 STXBP6 LRRTM3 TCEAL6 NMB MYCL EPHB6 SLC6A1 CHRM2 CADM2 VWC2L PCDHGB7 NEXMIF DPP6 ZFHX4 NKX2-2
SEMA6C NEDD4L RAPGEF2 LFNG GAL3ST3 GPRASP3 TAFA1 WNT7A SHROOM2 PCDHA14 NACAD KCNK9 LRRN3 PKNOX2 PLPPR5 RAPGEF5 RP5-1021I20.4 PNMA2 SPRED3 ANKS1A CITED2 NXPH1 CPEB4 CDH9 GPR26
ROPN1B VASH1 STXBP5L ETFB INSYN1 MAGEF1 BASP1 CH17-264B6.3 PPAN-P2RY11 TSPYL4 AC003002.6 GBX2 SP4 GDF9 SLCO4C1 INSM1 OCIAD2 NUP93 PI16 SYNJ1 SPATA2 PHYHIPL BCL2 ANKRD12 PABPC1L2B
BTG1 LYSMD4 PLCXD2 RND3 ZNF536 UBQLN4P1 NOVA1 AKR1E2 CHL1 MASP1 PDYN CHRNB2 TMEM74 ZKSCAN2 PMS2CL SP9 GPM6A RP11-526D8.11 PDE1B MCF2L ST8SIA1 PSD2 KIAA0513 RRN3 SIPA1L2
PPP1R1A ESRRG DIRAS2 SCG3 ATXN7L3B OMG MPPED2 MTHFR CELF5 AUTS2 MNX1 OLIG3 KCNK2 HSPA1L MTURN SLCO3A1 ANGEL1 TMEM265 NTS EMILIN2 BCAN NAP1L5 TMEM198 CIAO1 COL22A1
AC069368.3 TMEM132C ALG10B ST18 DDN TRIM13 LEMD1 AC004556.1 HECW1 EXOSC6 CORO1A APBA2 AF186192.5 TMEM196 CTD-3088G3.8 MARCHF4 OTX2 HPCAL4 SMIM18 ANKS1B CSPG5 ATP2B2 MYOM2 RP11-475I24.9 SLITRK1
SPMIP2 DOCK3 FAM131B RP5-1022E24.6 EHBP1 POU3F3 HTR5A FAM222A ADGRB3 GPR179 SATL1 RPP25 SS18L1 CBLN1 IRX1 KCNQ3 CDH22 ACSL6 TMEM121 NCDN GJD2 DSCAML1 ZSWIM3 DSEL POU3F4
GAD2 TAGLN3 HHIPL1 RGS7 SV2C RP11-673C5.1 TMEM151B MAP2 LHFPL4 WDR73 TMEM169 CTD-3138B18.4 GPRASP2 PRL MEX3A LMO3 NCAN ATCAY ERBB4 GPX1P1 CBLN4 CADM4 PCDHA6 TLL2 CBLN2
GRIN2A CUX2 TMEM229B SLC8A2 KIZ VEPH1 TAFA5 IFITM10 SCN2A LRATD2 PKD2L1 PCDHB18P ZNF502 DOK6 ZNF547 ZNF213 RP11-48B14.1 STOML1 C1DP1 CPEB3 GPR62 KCNH1 LRRC4C SIAH3 GRIP1
POLR3A GNG2 LIG4 FAM180B GALNT15 GAS2L2 POU3F2 TRPM2 ST8SIA2 TMEM151A CSMD1 KIF3A TCAF1P1 AC009022.1 NWD2 DTHD1 ATP2B3 SLITRK2 ZNF540 RGS8 ZNF197 WDR47 PNMA6A ANK3

Down-regulated or lower (250):
SLC27A6, PERP, AURKA, ZP3, BHLHE40, ADAMTS19, CMTM8, IMPA2, TCEAL9, HS3ST3A1, GOT2P2, DOCK1, TCF7L1, CPED1, COL2A1, CCN1, NET1, RP11-345J4.5, NPR2, MORC4, IGF2, GOT2P3, SCUBE2, ELK3, NACA3P,
TMC6, COL1A2, FOXL1, LAMA2, ETS1, YBX3, HEYL, IQGAP3, IFITM3, WASF2, TLCD2, KLF5, ANLN, CDCA2, OSMR, SDHAP2, LRRC32, MRC2, KLF2P4, MAN2B1, KTN1, MYH9, TIMP1, LTBP4, ZNF391,
FBLN1, COL4A1, FBN2, AP000304.12, PRDX6, SH3BP1, KIF18B, NFKBIZ, CAV1, OAF, CCR6, CIART, ARHGAP29, KIF20A, KIF23, CEBPD, SLC2A3, EPB41L2, HAPLN3, COL9A3, ABHD14B, TOP2A, RP11-104G3.7, EDNRA, MYO1D,
MSN, KIAA1755, DOCK6, CTC-575D19.1, DCXR, TSC22D4, LAMB1, FKBP10, TPM2, UAP1L1, MDK, RPL13AP25, BCAM, VCAN, RGS10, SACK1D, SDC4, TPM1, APLNR, CCN4, FOXS1, COL3A1, SNAI2, RAB27A, COL12A1,
FXYD5, ITM2A, CH17-478G19.2, PLK1, P3H3, APOBEC3B, SLFN11, PAPLN, LOC102724594, PRRX1, NECTIN3, TUBA1C, SERPING1, CCND1, CTD-2576F9.1, GJB2, SFXN2, MYL9, GPC6, ERRFI1, TRAF5, ZNF732, NFATC4, HTRA3, ICAM1,
ADGRG2, DEPDC1, GSN, ARHGEF17, FN1, MFGE8, IFITM1, FAR2P1, SHISA3, NPC2, RBMS1, RP11-169K16.8, PHKA2, SERPINE1, PODN, TBX10, ACSF2, COL5A2, TPX2, COL1A1, CTDSP2, SERPINH1, C4B_2, STK17B, GOLGA8S,
CYFIP1, ITPR1, POU2F3, GTSE1, HDAC1, COL9A1, SRPX2, RUNX2, ANO6, PLIN2, MTND4P12, AURKB, ADM, MYO5B, NOTCH3, VWA8, TNN, ARHGAP17, RHBDF1, APOBEC3G, LAMB2, COTL1, RBPMS2, TGFBI, PDLIM7,
COL6A3, FOXM1, MYOF, COL4A2, C7, PLAT, CTSS, SNED1, CAV2, RP11-756P10.3, MICA, MAN1C1, TENT5C, PDIA3, NFATC2, CILP, AC007318.5, DSP, DLGAP5, RNF207, SNX29P2, PIF1, PRPS2, CDC20, EGR3,
CD164, PTBP1, REST, GTF2H2B, TENT5B, TAS2R19, CERS2, CPZ, GS1-114I9.3, ADGRG6, IL1R1, PLEKHA4, RP11-183G22.1, SLC12A8, RNF135, CDC42EP5, FLNA, UGGT2, RPLP0P2, HLA-F, ACSS2, ANXA5, DYSF, POSTN, ADAMTS3,
TBX5, FOXC1, EPHX1, EFNA1, FKBP5, PRC1, PGGHG, ACTN1, LAMC3, ITGA11, HSPG2, LMNA, PMEL, IRF1, GLIPR1, PTP4A3, COL5A1, SLCO2A1, RAB11FIP1, SSC5D, COL13A1, PLSCR4, ASXL1, TOMM34, DMBX1
